Organism: Homo sapiens
Source: Harmonizome dataset GEO Signatures of Differentially Expressed Genes for Kinase Perturbations
Set type: kinase perturbation
Association: gene-kinase associations by differential expression of gene following perturbation of kinase
Measurement: gene expression by microarray

Increased expression (300):
DCTD, DNAJC15, DPYSL2, CYTH3, SIRT5, CAPN2, IGF1R, CDK4, SPG21, KIAA0319L, IPO9, APP, NCSTN, HHAT, WDR59, UBA52, CRTAP, SYNM, TRIO, PARP1, PMP22, ESYT2, EMC4, EBF3, ICOS,
CYFIP2, MYLK, MARCHF3, TLE4, TNFRSF10B, ZMYND8, FGFR1, PRMT2, VPS39, XKR9, NSDHL, SLBP, PSMB5, DEPDC5, BEX3, NT5C3B, MACROH2A2, PCNX2, SEMG2, GPR65, EXT1, EGF, YBX3, VANGL1, RPS20,
HDAC9, LEF1, TIMELESS, FRAS1, SVIL, HAUS4, CCNI, SORL1, MAML3, ACAD8, TCTN3, TK2, F2RL1, PLCZ1, TUBB, PRKCH, TRIB2, ZNF503, FZD7, TMEM181, TNFRSF10D, ICMT, CBR1, EMC3, LAMA3,
TENT5C, TMEM219, CPSF6, TIAM1, HEG1, GGA2, MRAS, G0S2, HTT, EIF4ENIF1, THBS1, TXNDC15, SPEN, GDPD4, COL25A1, WNT5A, SPATA18, ABTB3, TMEM255A, CTSH, MCM3, CRIM1, RBPMS, PRORSD1P, SLC15A5,
BACE2, KAT7, AMFR, IFT22, LHFPL1, ARPC1A, KBTBD7, FAM20B, PIK3C2G, NID2, PABPC1, EGLN1, ATP1A1, NELFCD, PBX1, FAXDC2, ARSB, SIPA1L2, ZNF705A, MPP1, P4HA2, LYPD6, UBAP2L, SPON1, SLC24A1,
NRIP3, NDUFA10, PTCHD3, DOCK10, ANAPC16, SASH1, WFDC3, CD9, GPC4, TRMT9B, TMSB10, ADORA2B, TIMCC, FAT3, GM2A, ZDHHC9, SLC15A4, ZC3HAV1L, OR5D16, N4BP2L1, PAN2, CDK5RAP3, SOWAHB, YBEY, PDIA4,
TPST2, HLA-DPA1, DENND5A, POMK, TLE1, CGN, NID1, GNAL, PLXNA2, FTH1, OCA2, FREM1, COA4, CLMP, RNF213, TRIM45, PTPRG, HLCS, IFNGR2, FUS, PEX19, LRATD2, PIP4K2A, FANCC, USP31,
IFT27, TSLP, TMEM97, LOC440313, DHX33, RPL23A, GFPT2, CACNA1D, CCDC116, MAGED1, WWC3, SLC36A1, CADM3, LOC642980, XPO7, PCDH10, CASP7, COG7, LSAMP, FOLR1, ATP2B4, KLF10, F11, XTBD1, MSI2,
ZNF532, NAAA, PGM1, HCP5, UPB1, GARNL3, SORT1, FBH1, MYO10, GSTK1, GNAS, GABRR3, CHD4, WDFY1, UROS, PCDH7, OR10H4, CLMN, PI3, OR2D2, OR52E2, TENM3, PDE9A, HMGB3P1, GPR78,
EPHB1, DPY19L2, LRRC1, LRRC31, ZBTB5, MPZL1, TCF4, ERMAP, EXOC4, PDPN, RAD54L, NRP1, TRO, DEPTOR, HIGD2A, SPTBN1, DLX5, CCT3, SKOR1, PDLIM1, LIPN, CECR2, ZNF536, FUCA1, SLC25A5,
EIF3L, ITPR1, DTD1, LINC00305, MCM3AP, EXD2, RPS16, PGD, NUP62CL, PCDH20, UST, SORBS1, POP4, APOBEC3D, SNHG29, LOC400867, IDS, RNF216P1, CNNM1, TXNDC2, CLEC4C, GID8, ALPL, NELL1, ACOX2,
ID2, PTPRJ, RNF17, SPTLC3, OR8B12, SNRNP200, TTC39A, RRP1B, LRAT, CNMD, IGFBP5, TMEM185B, TGM7, KCNA1, C1orf174, PABPC4, FAM162B, TXNDC11, CELF2, SELL, RPGRIP1, SRGAP2, GAS6, NOD1, CHMP4B

Decreased expression (299):
UBE2H, ZNF767P, ZNF582, H3C6, RIT1, SCAF4, FLVCR1-DT, PSMD11, ZKSCAN5, CARS1, MOK, NFKBIZ, SLC35B1, THAP1, ASB7, ETF1, SCIMP, UFC1, WHAMM, SPATA4, APTX, NSUN4, RBM33, AATF, CLEC4A,
RFK, CCDC198, PDP2, C11orf58, C1orf162, UBP1, ZNF530, YAF2, ABCC2, MGARP, AFF4, ZRSR2, ZNF43, RPL6, YBX1, PSMC3IP, HOXA4, OVGP1, CCND2, ANKRD26P1, SPARCL1, WARS1, FGL2, IQUB, CCDC172,
NOXRED1, H4C8, ZNF79, LSMEM1, PLA2G4C, UNC79, SLC25A52, HBEGF, NOL9, ZFAS1, PCBP1, ZNF211, ATF6, TIGD6, SOHLH2, GEMIN8P4, RFC2, AMDHD1, DDX31, OR5AC2, MOAP1, KIF13B, GLYAT, SOX30, NOLC1,
PPM1E, KCMF1, CIART, CEBPG, BUD31, SARNP, TCHP, KHDRBS1, HARBI1, LYLDT1, ETNPPL, CREB5, CATSPERT, ZNF621, ARHGAP15, SNX31, NGRN, LOC100127951, SPMIP2, ZNF613, PNO1, RPS4Y2, DNASE2B, KIF24, H2AZ1,
SFRP4, MBD2, TRMU, SLC25A33, PURB, CNOT10, RPL32P3, ZNF281, PPP1R13B, RSPH4A, CTAGE1, TAF3, RFWD3, SLC25A51, SP2, TLR10, LYG1, MCL1, LVRN, HAPSTR1, ATF1, ZNF829, TTL, CYP2E1, URB2,
FJX1, GADD45A, RFPL2, KHDC4, PDCD2L, SOCS2, NUP210L, SNORA70G, SNORD115-4, WDR20, GLCCI1, ZNF587, TIGD4, RFX3, DNAAF11, FAF1, BUD13, OTUD7A, ARID3B, RPL38, NUP93, CFAP210, VXN, YY1AP1, ZNF304,
ZNF416, LRRC46, NEK10, CXCL6, LIN54, CYP2B7P, SYT11, NPIPA1, ZC2HC1C, ZMYND12, DCDC1, TIMM17A, BLOC1S2, DHX8, AVIL, ACOT12, RWDD1, EXD1, ATXN2, HOXB6, TOX4, ELAPOR1, BTF3P9, MLIP, ZIM3,
PROK2, CGAS, UBR4, CD209, RNASEH1, VAV1, ALDH1A2, ELOA, CFAP144P1, BBS12, POGZ, CD86, SLC8A3, BCL10, SLC30A8, PIP4P1, TMEM138, CLCN6, LIAT1, SLC35G2, DDIT3, ALB, HRH4, ZSWIM9, FAM120AOS,
SLC10A1, SON, CFAP20, F3, HNRNPD, ATP5IF1, CA5A, ZNF20, MYOM1, C8orf33, CARD6, ARMCX1, DDX19A, SNORA15, DUSP16, POP5, NUP43, FOXJ3, USP9Y, RPS7, RALGPS1, ANKLE2, RAB33B, IRAK3, TEX35,
DCAF5, ZNF410, BEND4, VHLL, DYNLT2, MYRIP, ADCY10, ZSCAN5A, ZCCHC10, DUSP14, SLC5A7, ZNF425, TACC3, LOC441666, TDRKH, EP300, IFNA5, CTCFL, ALMS1P1, MIR190A, OR5P2, ULBP1, GINS3, SNORD116-18, ILKAP,
CGA, GATAD2B, BMP10, NEB, ZNF257, USP26, UTP4, UTP14A, TRMT6, PAK3, MROH8, RGS9, PER2, PMS2P3, NPR3, C1orf116, DMGDH, TTC9C, SLC25A46, SNORD115-28, ANP32CP, DNAI1, MED27, ZNF208, KRT10,
GOT1, BANK1, ARMCX3, SNORD116-25, CBX3, ERVK3-1, GRHL1, PIGL, SNHG17, NFATC2, BMP3, COLQ, PPP1R2P1, ITSN2, LOC100128233, HLF, NOM1, PRR32, SNORD116-11, KBTBD12, IP6K2, LOC57399, RBM15, OSCP1

Gene list: HIPK2_defectivemutant_29_GDS4233
Study: GDS4233
Link: http://www.ncbi.nlm.nih.gov/geo/query/acc.cgi?acc=GDS4233
